Gene list: progesterone_mouse_uterus_GSE31406_ligand:162
Species: Mus musculus
Database: Enrichr library Ligand Perturbations from GEO
Study: GSE31406
Set type: genes differentially expressed after treatment with a ligand
Resource: http://www.ncbi.nlm.nih.gov/geo/

Up-regulated or higher (318):
Trir, Fads2b, 9630010G10Rik, Morf4l1-ps1, Acod1, Acot7, Acta1, Actb, Actg1, Actg2, Actr3, Adamts1, Adh5, Akirin1, Aldh1a2, Amd1, Ank, Ano1, Anp32b, Anxa1, Arap1, Arf1, Arhgdia, Arpc3, Atf4,
Atp1a1, Atp1b1, Atp1b3, Atp5f1b, Atp5mc3, Atp6v0c, Atxn7l3, B2m, B4galt1, BC031181, Bcat1, Bccip, Bok, C1qbp, Cacna1g, Calb1, Calm1, Calm2, Calr, Cbr2, Ccl28, Ccng1, Cct2, Cct6a, Cd14,
Cd248, Cd9, Cdh11, Cdk2ap1, Cdo1, Chdh, Chsy1, Ckb, Cldn3, Cnbp, Cnn1, Cnn2, Cnn3, Col1a1, Col3a1, Col6a1, Col6a2, Cox5a, Cox6c, Creld2, Crip1, Crispld2, Csrp1, Ctla2a, Ctps1,
Ctsd, Cxcl5, Cyb5a, Cycs, Ddx17, Ddx3x, Dhx15, Dnajb11, Dtx3, Dynll1, Eef1e1, Eif1, Eif1b, Eif3a, Eif3g, Eif4a1, Eif5a, Elovl5, Ero1a, F2r, Fbl, Fmo1, Foxl2os, Fth1, Ftl1,
Ftl2-ps, Fxyd4, Gapdh, Gars1, Gas1, Gata2, Gdf10, Gli1, Gm11847, H3f5, Gm13430, GM19420, Gm19579, Gm4076, Gm5526, Gm6788, Gm7334, Gm9790, Gnl3, Gps1, Gstm1, Gstm2, Gstm5, Gstm7, Gsto1,
H2az1, H3f3a, H3f3b, Hdc, Hmgn1, Hnrnpa2b1, Hnrnpab, Hnrnpf, Hnrnph1, Hnrnpll, Hook1, Hopx, Hoxa10, Hoxa11, Hoxa9, Hsd11b2, Hsp90aa1, Hsp90b1, Hspa1a, Hspa1b, Hspa5, Hspa8, Hspd1, Hspe1, Hsph1,
Igf1, Igfbp4, Igfbp5, Igh-VJ558, Igkv6-23, Igkv8-30, Igkv9-120, Ihh, Il17rb, Inmt, Irf6, Isg20, Islr, Ivns1abp, Jam2, Jchain, Jtb, Kctd12, Kpna2, Lamp2, Laptm4a, Lcn2, Ldha, Lgals1, LOC100503721,
LOC100504949, LOC624295, Lsp1, Ltf, Luc7l3, Mab21l3, Malat1, Manf, Mat2a, Mdh2, Mfap4, Micall1, Mmp2, Morf4l1, Morf4l2, Mrfap1, Mt1, Mt2, Myd88, Myl6, Myl9, Mylk, Nars1, Nme2, Nop56,
Nop58, Npl, Nptn, Olfml3, P4ha2, Pcbp1, Pdcd5, Pdia3, Pdlim1, Pdzk1ip1, Pfkfb3, Pfn1, Pgp, Pkdcc, Pla2g10, Plac8, Plet1, Plpp3, Pmp22, Pno1, Polr2l, Ppia, Ppid, Ppp1cc, Prmt1,
Psma3, Psma4, Psmd14, Psmd6, Ptges3, Ptgs1, Pth1r, Ptma, Ramp2, Ran, Ranbp1, Rbm3, Rdx, Rheb, Rhob, Rpl31-ps17, Rpl36al, Rps27l, Rrs1, Rsph3a, S100a8, Sbspon, Sec13, Sec23b, Sec61b,
Sec61g, Secisbp2l, Selenos, Serp1, Serpinh1, Set, Sfrp2, Sgk1, Sgms2, Slc25a33, Slc25a48, Slc25a5, Slc2a3, Slc35b1, Slc6a14, Snord47, Sox17, Sptssa, Srf, Srm, Srrt, Srsf1, Srsf2, Srsf3, Srsf5,
Srsf6, Srsf7, Ssr3, Stip1, Stx18, Sumo2, Svil, Tacc1, Tacc2, Tbcb, Tceal9, Tcf23, Tgm2, Timm23, Tma7, Tmed2, Tmem119, Tmem158, Tmem165, Tmsb4x, Tpm1, Tpm4, Tsc22d1, Tsr1, Tuba1b,
Tuba1c, Tubb6, Twist2, U2af1, U2af2, Ube2s, Vdac2, Wfdc1, Wnt11, Wnt4, Xist, Xpnpep1, Ybx3, Zbtb16, Zcchc18, Zfyve21, Zmpste24, Zscan26

Down-regulated or lower (282):
1200015M12Rik, 1200016E24RIK, 2410006H16Rik, Resf1, 3930401B19Rik, Abca8a, Abcb1a, Abcc3, Abhd4, Acadm, Adh1, Adipoq, Agtr1a, Akr1a1, Alad, Anapc13, Ang, Ankrd29, Anpep, Antxr2, Anxa11, Aqp1, Arl4c, Arrdc3, Asah1,
Aspn, AU021092, B230354K17Rik, BB144871, BC048679, BC094435, Bex1, Bnip3, Bnip3l, Btg1, C3, Ca3, Cadm1, Camk2n1, Cav1, Cavin2, Ccdc80, Ccn2, Ccnd1, Ccni, Cd200, Cd36, Cfd, Cfh, Chchd10,
Chpt1, Cidec, Cldn5, Clec2d, Clip3, Clu, Cnppd1, Cox4i1, Cox7a2l, Crip2, Cst3, Ctdsp1, Cyb5b, Cyp2e1, Cyp39a1, Dbi, Dcn, Ddit4l, Dgat2, Dhx40, Dlx5, Dpt, Dsp, Dusp26, E430024C06RIK,
Ech1, Eef1b2, Eef1d, Eef2, Eeig2, Efemp1, Efnb2, Eif2s3x, Eif3f, Eif3k, Eif4a2, Eif4b, Enpep, Epc2, Epcam, Ephx1, Fabp4, Fasn, Fau, Fbxo32, Fcgrt, Fgl2, Filip1l, Fxyd3, Fxyd6,
Gabarapl1, Gabrp, Galnt15, Ghr, Rps18-ps6, Gm10268, Gm10269, Gm10335, Gm10923, Supt4b, Gm3579, GM3601, Gm6402, Gpx1, Gpx4, Grb7, Gsn, H1f2, H2-T23, H2bc4, Hcfc1r1, Hdac5, Higd2a, Hsd11b1, Hsd17b11,
Hsp90ab1, Ifi27l2a, Ifitm1, Ifitm2, Ifitm3, Igfbp6, Irs1, Irs2, Itm2c, Jun, Kcnj8, Kdelr1, Klf10, Klf11, Klf2, Krt18, Krt8, Lgals3, LOC100044627, Lpl, Lum, Ly6c1, Ly6e, Map1lc3b, Mapk3,
Me1, Tmt1a, Tmt1a2, Mfge8, Mgll, Mgst1, Mmd, Ms4a4d, MARC2, Mxi1, Mylip, Nedd4, Nop53, Ca2, Nrep, Ntn4, Oasl2, Oat, Ogn, Oser1, Otud1, Pabpc1, Paics, Paip2, Pam,
Pcdhga10, Pcmtd2, Pcp4, Pdcd4, Pde5a, Pdgfc, Pdpn, Pebp1, Pfdn5, Pgr, Pik3ip1, Pink1, Pla2g7, Plat, Plekhs1, Plin2, Pls3, Pltp, Pnrc1, Prnp, Pros1, Prss23, Psap, Psme1, Ptgr1,
Ptprf, Pttg1ip, Pygb, Rarres2, Rbp4, Retn, Rin2, Rnase4, Rnaset2b, Rpl10a, Rpl11, Rpl13, Rpl13a, Rpl14, Rpl17, Rpl18a, Rpl22, Rpl28, Rpl35, Rpl35a, Rpl36, Rpl37a, Rpl38, Rpl9, Rps10,
Rps12, Rps14, Rps15, Rps19, Rps21, Rps27rt, Rps3, Rps8, Rps9, Rpsa, Rspo3, S100a11, S100g, Sash1, Scd1, Scp2, Sdc4, Selenop, Serpinb6a, Serpine2, Sesn3, Shisa5, Slc15a2, Slc40a1, Smpdl3a,
Sox4, Sp3, Sparcl1, Spint2, Spry1, Sqstm1, Tapbp, Tcp11l2, Tgfbi, Tgif1, Tgtp1, Thbd, Thy1, Tjp1, Tkt, Tmbim6, Tmem123, Tmem131, Tmem176b, Tmem45b, Tmem50a, Tmem98, Tox3, Tprg1l, Trf,
Tuba1a, Txnip, Ubl3, Uqcrh, Vim, Wfdc2, Ypel3
